Organism: Homo sapiens
Source: Enrichr library Disease Perturbations from GEO
Set type: genes differentially expressed in disease samples or models against controls
Resource: http://www.ncbi.nlm.nih.gov/geo/

Up-regulated or higher (284):
AARS1, ACTN4, ACTR1A, AHNAK2, ALDH5A1, AMPD2, ANXA6, APBB1, APC2, APOE, ARHGEF4, ARL6IP1, ARPC2, ATP5F1D, ATP5MC3, ATP5PF, ATP6AP1, ATXN2, BEX4, BGN, BLCAP, BMERB1, CAMTA1, CAMTA2, CAPZB,
CD81, CDH18, CECR7, CELSR3, CFL1, CHD4, CHI3L1, CHST1, CLUH, CNTNAP2, COPG2IT1, CORO2B, COX5A, COX5B, COX6A1P2, COX6C, COX7C, COX8A, CTBP1, CTIF, CTNNB1, CYB5R3, CYCS, DBI, DCAF11,
DEXI, DGCR2, DHCR24, DNAJB1, DNAJC11, DTX4, DYNC1I1, DYNLL1, EEF2, EGR3, EIF1, EIF1B, EIF3K, EIF4A2, EIF5, ELOC, ENO1, ENO2, EPB41L1, ETV5, FADS3, FAM131A, FAU, FBXO9, FKBP1B,
FTL, GABARAP, GABARAPL1, GABRB1, GAK, GANAB, GGCT, GIPC1, GNB1, GPI, GRIN1, GSTT1, H3P6, HAX1, HBA1, HBB, HIVEP2, HMGN2, HNRNPH3, HOMER1, HSP90AA1, HSPA5, HSPA8, HSPB1, IFITM1,
IFITM3, IMPDH2, INA, INPP5F, ISCU, KARS1, KBTBD11, KCNJ4, KCNQ2, KIAA0513, LARP1, LDHB, LMO4, LOC100507397, LPIN2, MAGED1, MAGED2, MAL, MAPK10, MAPK3, MAPK8IP1, MAPK8IP3, MAPRE2, MAPRE3, MBD3,
MBOAT7, MBP, MFGE8, MLEC, MPC2, MT1A, MT1B, MT1E, MT1H, MT1X, MT2A, MT3, NACA, NAGPA, NCDN, NDRG1, NDUFA1, NDUFA5, NDUFA7, NDUFAB1, NDUFB5, NDUFB8, NEFH, NEFL, NEFM,
NELFB, NELL2, NEURL1, NFE2L1, NFKBIA, NME1-NME2, NME2, NMNAT2, NOMO2, NPIPB3, NUAK1, OAZ1, OSBPL1A, PALM, PCDH8, PCP4, PCSK1, PDE8B, PGD, PGK1, PITPNM1, PKD1, POGZ, PPP2CB, PRDX1,
PSMD2, PSPH, PTN, PUF60, R3HDM1, RAB3GAP1, RAB6B, RACK1, RCAN2, RERE, RHOA, RIMBP2, RIMS3, RNF167, RPL10A, RPL11, RPL17, RPL18, RPL21, RPL23, RPL23A, RPL24, RPL34, RPL37, RPL37A,
RPL41, RPL5, RPL7, RPL8, RPS10, RPS11, RPS15, RPS16, RPS2, RPS20, RPS23, RPS24, RPS25, RPS27, RPS28, RPS29, RPS4Y1, RPSA2, RTL8C, RTN2, SARAF, SASH1, SATB1, SCN1B, SDHA,
SEC16A, SEPTIN9, SERPINA3, SERPINE2, SERPING1, SERPINI1, SFI1, SLC17A7, SLC25A3, SLC25A44, SLC2A3, SLC3A2, SNAPC5, SNCG, SNPH, SNRNP70, SNX3, SOD1, SPCS2P4, SPTAN1, SRP14, STARD7, SUGP2, SULT1A1, SUN2,
SYT11, TCEA2, TMCC1, TMEM151B, TOMM7, TPP1, TRIM16, TRO, TSC22D1, TSPO, TSPYL5, TUBA1A, TUBA1B, TUBA3C, TUBB2B, TUFM, TXNIP, TYRO3, UBB, UBC, UGP2, UQCR11, UQCRQ, VAMP1, VDAC3,
WARS1, WDR18, WDR47, WIPF2, WNT6, YWHAH, ZCCHC24, ZFP36L1, ZNF91

Down-regulated or lower (316):
ATP6V0E2, SCAMP5, GRIA2, GNAI2, REEP5, FTH1, ATXN10, SNURF, TSPOAP1, HGS, AHDC1, ID2B, ARPP19, OMG, MDH1, NDRG4, DDOST, EZR, GABBR1, COX6B1, NCALD, PCSK6, TRIM2, FOXG1, DGKZ,
TUBB4A, SLC9A6, HADHB, NAP1L4, DCTN1, CX3CR1, ENPP2, ASAH1, TOMM20, CLDND1, TBC1D9, COL9A2, GFAP, ACTA2, MAF, CLIP3, WBP2, CD200, DDHD2, SYP, MAP2K1, DPP6, GOT2, GLS, OAT,
MICAL2, ARF5, CIRBP, YWHAQ, SLC75A1, R3HDM2, PLTP, CALM2, AASDHPPT, PPP2R1A, MAG, CHGA, RBM3, ACTR1B, MAPK8IP2, ZFP36L2, VIM, VOPP1, ATP6V0A1, RAPGEF5, RPL10, KLHL9, LAMTOR5, SNRPB, OS9,
ECH1, ENSA, COX4I1, HSP90AB1, AP2M1, MYH9, PSMB3, USP11, BNIP3L, ADGRG1, SCG5, UBE2E3, SRI, CACNG3, NNAT, MARCKSL1, CRIP2, APLP2, PTPA, RPL29, MLLT11, SYN1, TMEM123, CDIPT, HLA-E,
GPR162, NARS1, CALCOCO1, TAF15, TSPYL4, SYNGR1, RPS8, FAIM2, OTUB1, PKM, HERC2P9, PTP4A2, ATP5F1A, PFKM, TUBB3, P4HB, PPP2R5D, PFN1, NPM1, KCNF1, PFDN5, PARP1, RPL13A, GSTM1, CSPG5,
RPS3, IDI1, OAZ2, HPCA, NBL1, RNASE1, PADI2, SYT1, CLSTN1, CORT, SYT5, APP, FASN, AMPH, RPL27A, TF, HYOU1, COPE, ABCA2, NOTCH3, YWHAZ, SECISBP2L, CALM3, APLP1, GDI1,
GLRB, CKB, RPL38, COX7A2, AP3B2, GABRD, SNCB, ARHGDIA, PPIA, ATP5ME, CD74, SLC30A3, SORL1, WAS, CSRP1, PRKACB, TUBB4B, TMBIM6, CEP170B, TSPYL2, GPM6B, NSF, RGS4, ATP1A3, EPB41L3,
FEZ1, ENC1, CNTN2, FSCN1, KIDINS220, RPL3, SGSM2, GPRC5B, HADHA, TERF2IP, SEPTIN4, ID3, GRINA, PDE8A, PSD, PLCB2, BSG, LY6G6C, UBA1, SLC25A46, NAPA, KCTD2, ADRM1, PHLPP1, NACAD,
NPY, MAST3, SLC23A2, AGT, EEF1A2, UCHL1, CPE, TECR, CAPN3, USP32P1, CANX, RNF187, MAZ, CCK, RTN1, GNAI1, SENP3, PREPL, PEA15, HMGA1, PINK1, KIAA0232, SPP1, SH3GL3, GPM6A,
SPARCL1, SST, USP22, SOX10, TSC2, CLEC3B, BBLN, SEPTIN7, DYNC1I2, NPTXR, CRYAB, ARF1, PLXNB1, BECN1, HPCAL1, TLN1, CA11, PGAM1, ATP8A1, RNPS1, PCDHGA9, GNAS, GPR37, TBC1D22A, KLHDC3,
HLA-DRA, CAPNS1, USP33, MYCBP2, TMSB4X, STX1A, ACTG1, HSPA2, DNM1, CADM3, PPFIA3, CPNE1, PRDX2, SH3BP5, PRKAR1A, STOM, LZTS3, ADGRB2, GAD1, PMP22, CPNE6, VAMP2, HSPD1, SELENOP, FARP2,
NCKAP1, CLU, TM7SF2, NOVA1, TMED2, ATP6V0C, FBXO7, TADA3, GABRG2, ANKRD46, SUMO2, PLP1, PTGDS, GPR12, GLUL, CTDNEP1, DHX30, GPAA1, EIF4G2, KLK6, LOC100294411, PTPRN, EIF6, RPLP1, ARNT2,
STXBP1, NPTX2, CCT2, PLD3, ACTB, OTUD4, DMTN, APOD, LANCL1, TAPBP, GSTO1, B2M, ATP1B1, SUPT5H, TUBB, EIF3CL

Gene set: schizophrenia 5419 human GSE12654 sample 465
Study: GSE12654
